Set: Dynasore
Species: Homo sapiens
Database: Enrichr library LINCS L1000 Chem Pert Consensus Sigs
Set type: genes differentially expressed after treatment with a drug or compound
Resource: https://maayanlab.cloud/sigcom-lincs/#/Download

Up-regulated or higher (245):
ABCA2, ABCB6, ACKR3, ACSL5, ADAMTS5, ADCY9, ADGRE5, ADM, AHCYL1, AKR7A2, ALAS1, ALDOC, AMIGO2, ANGPTL4, ANKRD10, APLP2, APOD, ASPH, ATP6AP2, BNIP3, BNIP3L, BTG1, C4BPA, CA12, CA2,
CALCOCO2, CASP7, CD14, CD44, CD46, CD55, CD58, CD81, CD99, CFD, CHMP2A, CHSY1, CLDN4, CLDND1, CNIH4, CNPY3, COMT, COXFA4L2, DCK, DEGS1, DENND5A, DGCR2, DHRS7, DPM3, DST,
EDEM2, EMP1, ENO2, ENTPD4, EXT1, EZH2, FAM3C, FEZ1, FKBP11, FNDC3B, FZD2, GALNT1, GBP2, GCLM, GDF15, GGH, GLB1, GLRX, GNLY, GOLGA8A, GRAMD2B, GRB7, GREM1, GRIA2, GSTA4,
HERPUD1, HES1, HILPDA, HMOX1, HOXC6, HSPA13, HSPB8, ID2, IFI44L, IFITM1, IFITM2, IFITM3, IGFBP3, IGFBP5, IL2RB, IL32, IMPA2, INSIG2, IPO13, ITGB2, KCNJ2, KRT7, LAMB2, LAMP2, LBH,
LEPROTL1, LIPA, LMAN2, LMBRD1, LONP2, LOX, LPCAT1, LRP10, LY6E, MAP1A, MBNL2, MBP, MCM3, MET, MFHAS1, MGAT2, MGST3, MLLT11, MSX1, MUC16, MXI1, MYC, NARF, NEDD4, NEK7,
NETO2, NPTN, NRIP1, NRN1, NTRK2, NUCB2, NUPR1, OAS1, OPN3, ORAI3, OSBPL3, OXTR, P4HA1, P4HB, PAM, PARP4, PCLAF, PFKFB3, PFKL, PGRMC1, PI4KB, PIGF, PIM1, PLAGL1, PLEKHA1,
PLP2, PLPP2, PNMA2, POLD4, PPIB, PPIC, PRDX1, PRDX2, PRDX4, PRKCB, PRKCSH, PTN, PXN, RABAC1, RCAN1, RESF1, RETREG1, REXO2, RHOBTB3, RNF13, RPRD2, RTN1, RTN3, S100A11, S100A4,
S100PBP, SASH1, SCAF11, SCGB2A2, SCNN1A, SEL1L3, SELENBP1, SELENOF, SELENOP, SETD5, SEZ6L2, SFTPB, SKP2, SLC1A1, SLC1A3, SLC20A1, SLC30A1, SLC38A1, SLC38A2, SLC39A8, SLC4A7, SLC6A8, SLC75A1, SORBS2, SOX11,
SOX4, SPG11, SPP1, STC1, STC2, TBX3, TCEA2, TCF12, TCF4, TCTA, TFF3, TGFBI, TGFBR3, TGIF1, TIA1, TIPARP, TM2D1, TM2D3, TMEM14A, TMEM165, TMEM267, TMEM45A, TMEM59, TMSB15A, TNC,
TNFRSF10B, TNFRSF1A, TNFSF10, TNKS, TOR1AIP1, TPBG, TRAPPC6A, TRIB3, TSC22D1, TSKU, TSPAN13, TTC17, UBL3, VEGFA, VKORC1, VLDLR, WASF1, WEE1, ZBTB35, ZNF395

Down-regulated or lower (243):
PLBD1, CAST, CYCS, ASPN, LCP1, RPS4Y1, UBE2S, SLC5A6, COL6A3, ESRP1, NUCLEOLIN, ALCAM, CLDN10, NUP93, DNPEP, PIMREG, MAP4K4, SNRPB2, TRIP12, SQLE, MT1E, ICAM2, PSMG1, ACAT2, POSTN,
SPINT2, HSPE1, CPE, PSMD1, IDH3A, NRP1, DOK5, USP46, TSPAN8, PRMT5, CWH43, BNC2, KRT19, CCL20, BEX4, IFT57, SLC25A12, U2AF1, DKK1, MT1G, VTCN1, ADSL, SNRPD3, LETM1, PRKAR2B,
PRELP, ST3GAL5, NAV2, SMARCD2, LYZ, EXOSC4, PSME4, HSPD1, STK39, MSMB, MT1HL1, MAL, DNAJC2, ETF1, SYNCRIP, RGS1, FPGS, AURKA, NPR1, MT1F, EIF5B, RAB32, ARPC5L, ACTA2, NR2F2,
SELE, DNAJC7, HSPB1, ARMCX1, EAPP, PAICS, PPIG, L1CAM, FLNA, PODXL, TFDP2, LPAR6, SELP, IL1R2, SET, VWA5A, RAD51C, MARCKS, CXCL12, HSPA8, PSMD6, XRCC6, HLA-DRB1, PPIF, RPP40,
PKP2, NPHS2, PF4, FHOD3, MT1H, HSPH1, CRELD2, TBC1D9, SERPINE2, DCN, CD177, SF3A1, HMGB2, ZG16, MCAM, BCL2A1, NUDC, ATIC, G0S2, CDKN3, BAMBI, GPX3, MCUR1, THBS1, TIMM22,
ANXA3, EIF2B4, ACOT7, COLEC11, CETN2, PPBP, SRPX, HSPA1A, PUF60, PNO1, ODC1, SULT1C2, RTCB, FXYD2, AIMP2, ARHGAP29, FAIM, COL10A1, HLA-DQA1, BICC1, SLC39A4, POLR1C, NPEPL1, MRPL3, POLR3E,
DDX27, TAGLN, CEP55, CRISPLD2, MRTO4, ADA2, GOT1, WWC1, TCEAL2, SCRN1, DHCR24, LTF, CILP, MYBL2, ACAA1, SVIL, CXCL13, GBA3, AZGP1, FGL2, MOXD1, PSMA7, CD86, MSMO1, FAM171A1,
EPCAM, ACSL3, CARMIL1, DNASE1L3, AAGAB, PSRC1, NOP56, ATP5MC3, MAIP1, MS4A12, MCAT, ARMCX6, KCTD12, CHMP4A, BAG3, RSL1D1, LUM, C7, CHRDL1, RBP1, MMP12, MMP7, FKBP5, CEP70, NSDHL,
EIF5, BIRC5, CCT2, IRAK1, FABP7, HNRNPAB, PEBP1, RNASEH1, SLC6A15, RBKS, C1QBP, EPB41L4B, DCXR, SFPQ, PAH, TCP1, CA4, IFRD2, PLPBP, EIF5A, CD74, PARM1, NCAPD2, ZNF185, MALT1,
NANS, DKC1, CD36, ACKR1, CTNNAL1, PLN, QDPR, HNRNPM, DLGAP5, HLA-DRA, UBE2C, NUSAP1, VDR, ROBO1, PAK1, NEFH, ADH1B, TPM4
